Choroid Tertiary Neuro-Immune Interface GSE99030 1
Mus musculus, Enrichr library RNAseq Automatic GEO Signatures Mouse

Study: GSE99030
Set type: genes differentially expressed between conditions of a GEO RNA-seq study

Up-regulated or higher (250):
Cyrib, Nlrc5, Irgm1, H2-Ea, Fmnl3, Tespa1, Adgre1, AC125149.3, Slfn1, Ighv1-53, Vim, Aurkb, Hpgds, Apol10b, Ubash3a, St8sia4, Ndc80, P2ry13, Tlr7, Susd3, Evi2a, Ccl22, Ifi47, H2-T22, Psmb8,
6820431F20Rik, Tlr12, Cd6, Cd52, Xlr4c, Cxcl16, Igtp, Ctla4, Clec5a, Tmsb4x, Sirpb1b, Tlr11, Trbv4, H2-Ab1, Csf2ra, Ifng, Ctsh, Ctla2a, Ifi205, Nmi, Csf1r, Lyz2, Mamdc2, Cdca5, Oosp1,
Jchain, Apobec3, Tgtp1, Parp10, Mgst2, Cd5, Ifi35, Ccl7, Sectm1a, Clec4a2, Izumo1r, Gbp6, Cxcl9, Tifab, Rbm43, B2m, C3, Fscn1, Haus5, Klri2, Tvp23a, Sh2d2a, Gm2663, Cd226, C4b,
Stap1, Themis, Aif1, H2-Eb1, Naip5, Gpr65, Gpr132, Gm8369, Ms4a6c, Hsh2d, Gm10693, Ccl12, Gimap6, Upk3b, Ccr5, Trbv13-1, H2-Q4, Cd74, Sdcbp2, Gbp2, Cd53, Lat2, Lcn2, Igha, Ezh1,
Ly6a, Plscr1, Ccr1, Serpina3i, Tgtp2, H2-Q5, Ifitm3, AC133103.1, Srgn, Ms4a6b, Lair1, Tlr13, Gm42674, Zap70, Cd84, Slc7a7, Il9r, Gfi1, Phf11a, Clec12a, BC023105, Gm21092, Hcst, Kynu, Mab21l3,
Trbv17, Fcgr1, C1qc, Wdr95, Chi3l1, Pglyrp1, Lst1, Gm13237, Cryba4, Irf1, Abcg3, Trbv13-2, Casp12, Trbv2, Cxcr3, Iglv3, Csf1, C1qb, Apobec1, Gm6483, Tnfsf11, Clec9a, Klra2, Ms4a7, Il12rb1,
Cd300lb, Limd2, Psmb10, Ctsw, Ptpn18, Tnfrsf18, Fasl, Il12b, Tnf, Iigp1, Lgals3bp, Ctss, Gbp3, Cd8b1, Oas1b, Nfkbia, Sfxn2, Cxcl13, Ccl8, Bcl2l14, Psme2, Tmem119, Txnip, Trgc4, AC132444.1,
Hmgb2, Arrdc1, Bcl2a1d, Ly86, Stk17b, Irf9, Clec10a, Tyrobp, Xlr4b, Flt3l, I830077J02Rik, Arhgdib, Aim2, Zdhhc15, Tap2, Tnfrsf17, H2-K1, Gpr34, Art2a, Dsn1, Gzmb, Lcp1, Tagap, Sat1, Cd300c2,
H2-Aa, Havcr2, Ttk, Igkc, AU021092, Trbv19, Psmb9, H2-T23, Cd83, Icos, Jaml, Stat4, Padi2, Rnase6, Rnase4, Or2v1, Zic4, Ptprcap, Stat1, Rgs14, Fmo2, Ccr2, AC149090.1, Siglecg, Lta,
Serping1, Maff, Arhgap15, Klrc1, H2-Eb2, Ccl19-ps4, Prr5l, H2-D1, Pbk, Mpeg1, Tap1, Atp8b4, Insl3, Ccr7, Clec2d, Gngt2, Ly6c1, Sit1, Gm20257, Serpina3h, Coro1a, Podnl1, C1qa, Prelid2, Sirpb1c

Down-regulated or lower (250):
2510009E07Rik, Abat, Abcd3, Acss1, Amd1, Amer2, Apba3, Arhgap20, Arhgap10, Armh4, Ate1, Atg16l1, Bag2, Baiap2l1, Bcar3, Bex4, Bhmt2, Blzf1, Bmp2, Cacul1, Cadm2, Cbx5, Cbx8, Ccdc106, Ccdc117,
Ccdc186, Ccnyl1, Cdc50b, Cdr2l, Cep162, Chdh, Chic1, Chmp1b2, Cldn12, Cldn6, Clock, Cndp1, Cnksr3, Col14a1, Cpt1b, Csgalnact2, Cxadr, Cyb5b, Cyb5rl, Dcaf12l1, Dct, Dcun1d2, Ddo, Desi2, Dhrs7c,
Dlg3, Dlx3, Dlx4, Dmgdh, Dnajb1, Dnajb4, Efcab15, Elfn1, Hlf, Esrp1, Exoc8, Fam110b, Fam222a, Fam53c, Fastkd5, Fbxo25, Fbxo28, Fbxo30, Fcgbp, Fem1b, Flcn, Fn3krp, Frmpd4, Fzd3, Gabra4,
Gdap2, Gm4322, Grb7, Gtf3c4, Hapstr1, Hebp2, Hexim1, Hey2, Hif1a, Hmgcs1, Homez, Hr, Hsf2, Hspa1a, Hspa1b, Idh3a, Igf2, Inpp5a, Ins2, Irf6, Itga10, Jmjd6, Jmy, Kazald1, Kbtbd7,
Kctd7, Klf9, Klhl12, Klhl14, Klhl21, Larp4, Las1l, Lgalsl, Lig4, Lmx1a, Lratd2, Lurap1, Macir, Map4k5, Mapk13, Mapk4, Mapk6, Mapk9, Mcoln3, Meak7, Mettl16, Mims1, Mob1b, Mrps2, Msi2,
Msx1, Msx2, Naa30, Naa50, Nav3, Ncoa4, Nipal2, Npnt, Nptn, Nqo1, Nsg2, Opa1, Osbpl1a, Pafah2, Pank1, Pank3, Pcgf1, Pcgf3, Pcmtd2, Pdzrn3, Perm1, Pex26, Phf23, Pnpla3, Polr3f,
Polr3g, Ppargc1a, Ppm1e, Ppp1r3b, Ppp2r2c, Ppp4r2, Pptc7, Prkci, Prkcz, Prlr, Prps2, Ptp4a1, R3hcc1l, Rab3ip, Rabep1, Rbm18, Rdh13, Rfk, Rhpn2, Ripk4, Rmnd5a, Rnf182, Rnf41, Rnf6, Rragd,
Rs1, Scfd2, Serpinh1, Sesn2, Sh3bgrl2, Sh3bp5l, Shisa2, Slain2, Slc17a8, Slc22a5, Slc29a4, Slc2a12, Slc2a4, Slc35f1, Slc5a3, Slc6a20a, Slc9a6, Slco1a6, Snap91, Socs5, Sowahc, Sox4, Spast, Spats2, Spire2,
Spry3, Spty2d1, Ssc4d, Ssx2ip, Stam, Steap2, Sytl5, Me1, Tdrd9, Tent4b, Tgfa, Tigar, Tlx2, Tmem102, Tmem116, Tmem263, Tmem38a, Tmem64, Tmem65, Tmod1, Tnpo1, Trim32, Trmt1l, Trp53inp2, Tsc22d2,
Tuba1c, Ubfd1, Ubxn7, Upk2, Usp46, Utp6, Vgll4, Vkorc1l1, Vmn2r129, Wdr17, Wdr47, Wwp1, Zbed3, Zbtb11, Zbtb33, Zbtb7b, Zfp12, Zfp251, Zfp267, Zfp30, Zfp449, Zfp454, Zfp553, Zfp672, Zfp92
